Gene set: A549_Azacitidine_100nM_72h
Species: Homo sapiens
Database: Harmonizome dataset Sci-Plex Drug Perturbation Signatures
Description: Azacitidine 100nM perturbation in A549 cell line at 72h timepoint (Sci-Plex)
Set type: drug perturbation
Association: gene-drug perturbation associations by differential expression of gene following drug perturbation
Measurement: gene expression by RNA-seq

Increased expression (500):
GPRC5A, CUX1, MUC5B, ABCC3, EIF4G3, GPCPD1, BCAS3, LPGAT1, MUC5AC, CNTN1, SQSTM1, CACNA1D, EHBP1, THSD4, PARD3, RHPN2, ITGB5, ACACA, AKAP12, TBC1D8, CNTNAP3B, HIP1, SLC35F3, THSD7A, ESYT2,
PAPPA, PTK2, LRMDA, HEATR5A, FNDC3B, RBM39, TACC2, CP, BMPR1B, NRG1, OPHN1, PRKCA, DSCAM, PITPNC1, COG5, DHRS3, NUMB, MYADM, ITGA3, HERC4, NR4A2, RIOK3, RNF115, N4BP2L2, AKAP13,
FCGBP, KANSL1, CST1, UNC13A, FBXL20, RPL15, SEC31A, LMNA, PPP1R9A, FILIP1, CACNA2D1, CNTNAP3, PLPP1, RPS16, PTPRK, AKT3, DENND1A, RICTOR, LRP6, MKLN1, VASP, LARGE1, FAM114A1, ST6GAL2, SND1,
ATP2B1, NOSTRIN, ZCCHC7, SMIM14, SLC35F5, GRAMD1B, GMDS, FAM177A1, FBXO11, TNFRSF10B, KIF13A, NPAS2, SMAD2, PLAUR, RPLP0, TGFBR2, ZNF638, ZFAND6, LRCH1, LIPH, ITFG1, NFE2L2, MYO1D, NINL, RAB1A,
PRKD2, VPS54, SLC38A2, TMEM41B, SLC38A1, TESC, SKIL, IRS2, SMOC1, TPM4, ZNF609, TACC1, ATXN1, RPS6KA3, EGLN1, R3HDM2, CDC42BPA, SLA2, UBE2Q2, ITPRID2, XIAP, ATM, SNX9, TTC17, DTNB,
ZMYND8, DNM1, DYNC1LI2, YWHAZ, TRAPPC9, WDR45B, APP, MCU, FER, PLEKHA5, RTN4, TPCN1, TMEM164, GRAMD1A, FAM107B, TRIM37, AHI1, NIPBL, NIPSNAP2, ITGB4, ATP1B3, PAQR5, MACROD2, GALNT15, PTGS2,
ATOSA, TNFRSF21, PHF14, NIPA1, GART, HGD, NCOA1, CDC123, RNASE1, CEMIP, MYO1E, ADCY9, KRIT1, NF1, SEL1L3, CD55, CTSL, MYO6, HM13, BRD3, TARBP1, NR4A3, ETFA, RPL8, CPLANE1,
NCEH1, ARIH1, RPS9, GOLM1, CFH, HACD1, CDK19, MAP2K5, FGA, ETV6, CHD1, METTL16, XPC, MYO9A, LIMCH1, NR4A1, FOSL1, FNDC3A, SCN9A, PATJ, PER2, PDIA5, CHGB, PHF21A, LINGO2,
KIFC3, CNNM2, NEBL, USP15, PSD3, ARF4, RHOBTB1, ERC2, USP36, TAX1BP1, SLC10A7, ANK3, MLKL, ZSWIM5, LDLRAD4, SEPTIN10, CYP4F3, B4GALT1, TMTC2, ZNF280D, PHF3, ITSN1, PDPR, SYAP1, NSMCE2,
APPBP2, KIAA1671, COPB2, NUAK1, AP3B1, CRIM1, RNF43, PPCDC, MGME1, PIK3C2A, MZT2A, LIMS1, USP54, TSC2, ZNF148, TNKS, PCED1B, RAP1B, ARL5B, ACSL4, RNF38, MCTP1, HECW1, EGR1, VGLL4,
CADM2, COL4A3, PIBF1, ATRX, NAP1L4, ARHGAP32, DLGAP3, RANBP2, TUFM, ARHGEF28, OGDH, ECHDC1, TMEM156, FMNL2, WSB1, ZNF346, TFPI, SIL1, MMAB, SVIL, TP63, SIPA1L3, GNB5, BICD1, RALGAPB,
RNF19A, NFAT5, MTHFD1L, SEC24D, PRKCSH, PDLIM5, CBFA2T2, TFF1, PDIA6, RBPMS, PPFIBP1, VPS13C, GPBP1L1, FGG, RPL7A, FNBP1, IPO9, PCNX4, CEP350, CYB5B, ITGA2, ENSA, TNFSF15, BMPR1A, RABAC1,
ZNRF1, LRCH3, EPC2, ACTR10, PPP6R2, NAA25, POC1B, ERCC1, GPX2, PTGES2, LTBP1, ATG7, CYP20A1, FYCO1, RARRES1, ERRFI1, PROS1, ACYP2, ZBTB35, VPS35L, SLC7A1, NIPSNAP1, SMC6, MLPH, SREK1,
VWA8, NFX1, UBE2D3, ECD, VPS13B, KSR1, CATSPERG, LATS2, GNG12, FCHO2, KCTD2, PAFAH1B1, TTC39B, ABHD17C, YARS1, SNX6, SETBP1, ATXN2L, TENT2, ALPK2, CABLES1, CMTM4, PPP4R3A, LARP1B, ARFGEF2,
NKTR, SCFD1, RASA2, DMTF1, LRIG2, RNF213, ITFG2, MAGI2, NEK9, IQCK, FANCL, FBXL4, EZH1, MBNL1, CUEDC1, EXTL3, USP48, RPL27A, C1orf159, ARID4A, CASK, CCNYL1, UBE2H, ANO6, RGS17,
ELL2, ILKAP, YBX3, ST8SIA4, MTA3, PTGES3, RPS18, CNOT2, GOLM2, EGFR, RAB2B, ZHX2, KAT6A, ADIPOR2, UVRAG, MGA, LTBP4, BAG1, ULK1, EML4, PARP6, NR1H2, NSUN4, GAREM1, CUL3,
CSTPP1, ABR, PDK4, ARRB1, EVA1C, TNRC6A, NAPEPLD, KLHL5, TSG101, FBXL2, NR2F2, TRIM66, PLPP3, TCP11L2, PTPRJ, PLEKHG2, SLC35E3, LRRK1, TXNDC11, CDR2, RPL37A, WAC, NR1D2, OXSR1, ARID2,
RHOA, NDUFAF7, ZNF565, SECISBP2L, CEP170, ISG20, PLCB4, B9D1, AHCYL2, SPATA6L, CDK17, BRD4, PTK2B, UTY, SBNO1, ZNF217, ATP6AP1, SLC2A3, RSL24D1, CEBPZOS, FBXO16, AREG, DCP1A, PRKN, MAU2,
ZNF81, RPL29, NGLY1, IL15, LMCD1, DDX10, SPIRE1, SEM1, PACS1, ALG13, RGS10, TAFA5, GGA2, FOXN2, SON, MORF4L1, NCOA7, LRP12, ZNF800, OPTN, PDCD11, COL4A4, FBXW7, CEACAM1, BCLAF3,
LRRC23, NACC2, TJP2, PTPN3, RCC1L, GLYR1, SULF2, PTPN13, PCNX2, FAM193B, BTAF1, SREBF2, DYM, RAB3GAP2, EPRS1, SCAMP5, DCLK2, CSNK2A2, MCM9, STXBP5, KLF5, ARMC9, TYW1, NHLRC3, DDX27

Decreased expression (500):
GAPDH, AKR1B10, KRT8, FTL, ALDH1A1, KRT18, PKM, MKI67, RAB10, ALDH3A1, KRT81, AKR1C3, AKR1C2, ACTN4, ENO1, PRKDC, CMIP, ABCC2, AKR1C1, MAP7, CLU, MPG, ABTB3, RAD51B, MYO10,
ANXA2, CYP24A1, TMCC1, DOCK5, CENPF, IGF2BP3, PDE10A, SCD, AOPEP, PPIB, EXOC4, SPATS2, TOP2A, MUSK, SLC12A2, ANXA4, GNPDA1, ASPH, BPTF, EFNA5, PTMS, SIK3, HSP90AA1, SLC3A2, JMJD1C,
TCF7L2, TUBB, CLPTM1, FGD6, MAP1B, DST, AK1, KRT7, HSP90B1, ABCC1, MEGF9, NRCAM, ANXA1, TKT, ROCK2, STRN3, WWC1, ALCAM, KIF21A, TEAD1, BRIP1, DIAPH3, EXOC6B, FTH1, PLEC,
CPLX2, CA12, NCAPD2, TPI1, KTN1, SERPINE1, RTN3, NUCKS1, ATP2A2, DNM2, MIS18BP1, WWTR1, GPHN, AHNAK2, IQGAP1, CTSB, RAD23B, SEPTIN9, RPS2, POLK, UBR4, BICC1, MSRB3, DYNC1H1, KNTC1,
SPPL2A, FANCA, MRTFA, BAZ1B, SPIDR, PHGDH, CAVIN1, CENPP, AQR, SMYD3, PRRC2C, ASPM, ACLY, POTEF, DNAJC5, VIM, NAA50, QSER1, PTPRF, PAWR, CLMN, KMT2A, EFTUD2, RFWD3, POLR2L,
NCOR1, ATAD2, TBC1D22A, KMT2E, TGOLN2, ARHGAP11B, NSD2, CD151, USP34, TPX2, ITSN2, UBL4A, HNRNPUL1, BSG, NPEPPS, LAMA5, OSMR, OLA1, TAF15, SENP6, ACTG1, LDHB, TRAF3, ARHGAP26, ATXN7L1,
NUSAP1, LIN9, GABRB3, ARHGAP35, ZFHX3, STRBP, KIF4A, FANCI, SMARCC1, CEP55, ROBO1, MTCL2, PDZD8, WWOX, GNAQ, TAOK1, EEIG1, SFPQ, MICAL3, ITGB1, MORC4, CRK, METTL8, TK1, ILF3,
BRCA1, IL6ST, KPNB1, MYOF, GRB2, MED13L, RPLP1, POLE, ATP1B1, CENPE, TOGARAM1, LRIF1, RSPO3, PPM1G, LARP1, DIAPH2, CANX, TCF12, HSPA5, LITAF, SDC1, RBMS1, PICALM, TNPO2, SPRED2,
PDE1C, RPL23, CSDE1, RSF1, RBM15, MAPKAP1, VTI1A, ARL15, SLC38A10, SLC25A2, STK32B, FADS2, TFAP2A, MTCL1, CDK12, KNL1, GSR, DOCK10, VPS13D, VCAN, MARK3, KLHDC10, FARS2, XPO1, RPLP2,
CDCA2, PHKB, CKAP5, AGPAT3, BIRC6, CLTC, ENAH, CYRIB, LARS1, RTTN, NCOA6, BLTP2, CBX5, NEO1, ROCK1, DYRK1A, PRPF38B, THRAP3, ITCH, EIF4G1, PRR11, GSPT1, PNKP, PHACTR4, NOL10,
POM121C, YWHAE, TPM2, BICDL1, PRC1, SETD5, SLTM, COMMD1, GULP1, TMSB10, ACIN1, SWAP70, RPS20, DIDO1, CSE1L, HLCS, MTHFD1, RFX7, AKAP10, RB1CC1, NCAPG2, DAG1, ARL4C, PDGFD, EPB41L1,
HOOK3, PDE3A, CALR, NONO, FLNB, IDE, CERS6, SLC7A5, PPP1R12A, NEDD4L, COPB1, GOLGB1, HPCAL1, DHDDS, MLLT10, VDAC2, PPP2R2D, MPZ, GTF2IRD1, PLIN3, SUPT16H, MYO1B, PLEKHA6, MLLT3, CEMIP2,
PDS5A, RPTOR, FBXO17, KATNBL1, METAP2, UBASH3B, BCL9L, ZSWIM6, MYLK, ARHGAP21, NR2C2, URI1, SLCO3A1, TBC1D14, ZNRF3, CEP112, WNK1, TMPO, LPCAT3, SERF2, PRPSAP2, TUT4, UBE2E1, MPHOSPH9, HSPD1,
ZNF207, EPHX1, P4HA1, SKA2, MINK1, MAP4K4, TNPO3, CAPRIN1, TFCP2, GPS1, RTN4RL2, HERC2, SH3RF2, UPF3B, AFF4, HACD2, GALNT1, QTMAN, MACF1, HNRNPU, NUCB1, EIF5B, REPS1, HMMR, CCT5,
GGNBP2, ABHD12, UBTF, PSMD14, THOC2, CAPNS1, SPECC1, DNA2, PBRM1, ARL8B, CCND1, USP53, NAA38, STAG2, DBF4B, EYA4, ZRANB3, R3HDM1, FKBP5, TFDP2, ADGRG6, MYBL2, GPATCH2, TCEA1, UGGT1,
WDHD1, RARB, ERGIC3, FRAS1, HOMER2, AGPAT5, ANKRD50, TPR, DTL, IGF2BP1, MED27, NR3C1, UCK2, ADAM17, IRF3, CCDC186, PLEKHH2, CPT1A, DNAJC10, ADAM10, UBA6, LRPPRC, GBE1, PTMA, TNRC6B,
GSE1, NEB, UBE2R2, CDK13, PNKD, NSD3, CPSF7, SSBP1, SUCLG2, CEP128, NUP205, TRIM33, HSP90AB1, SKIC3, SEMA3C, ANLN, FASN, EMP3, WDR62, RBL1, CELSR1, MED15, BRI3BP, DLG5, CTCF,
SGO2, MCM4, LRIG1, ELF2, UBAP2, NFIA, NBAS, CHD9, KIF18B, GYS1, UBC, PRDX1, KCTD1, YWHAB, NUMA1, RTF1, RPS15, KDELR1, LMNB1, TIMM50, ATRN, EIF3A, DCBLD1, MAP3K20, UBE2G1,
FGFR1, SNX8, EXO1, RAD18, PACSIN2, TRAM1, RRP1B, RPH3AL, TMED10, ZBTB20, SPC25, KIF15, TGFBI, SMC3, TAF7, RPL5, ARL6IP1, AURKAIP1, KIF24, MEIS2, CUL4A, KIF16B, TRAP1, POLR2E, ARHGEF3,
CTBP2, DUSP4, CMSS1, CST3, ARID4B, TIMELESS, EXOC2, BLTP3A, ASAP1, CDKAL1, NOLC1, TAGLN2, KDM2A, HACD3, NEIL3, PMEPA1, ZNF407, PDE7A, TRAK1, DNASE1L1, CASP8AP2, SPACA6, EMC10, ORC4, NPM1
